Gene list: A549 XAV-939 100NM 24H
Species: Homo sapiens
Database: Enrichr library Sciplex Drug Perturbation Signatures 2025
Set type: genes differentially expressed after treatment with a drug or compound
Resource: https://jaspar.elixir.no/

Up-regulated or higher (500):
AATF ABCC1 ABCC2 ABCG2 ABHD2 ABTB2 ABTB3 ACAP2 ACVR2A ADAMTS10 ADGRE5 ADNP AGO3 AHCYL1 AK1 AKAP10 AKR1B10 AKR1C2 ALCAM ALDH3A1 ALDH3A2 ANKLE2 ANKMY1 ANLN AOPEP
AP2S1 AQR AREG ARHGAP11B ARHGAP32 ARHGDIA ARL4C ARMH3 ARPC2 ASCC3 ASPH ASPM ASXL2 ATP6V0A2 ATP9A ATXN7L1 AUTS2 BAZ1A BAZ1B BCOR BHLHE40 BICC1 BLTP3B BMAL2 BRCA1
BRCA2 BSG BUD23 C1S CA12 CADM2 CALR CAMSAP1 CAND1 CANX CAPZB CASP8 CBX5 CCDC150 CD320 CDK6 CEACAM6 CELF1 CENPC CENPF CEP152 CEP250 CEP350 CHD1 CHD3
CHD6 CHD9 CHMP2A CKAP4 CKAP5 CLASP1 CLEC16A CMTM8 COA1 COASY COBL COMMD1 COPB1 COX6A1 COX6B1 CPLX2 CREBBP CTNNA1 CYB5B CYP1B1 CYP24A1 CYP4F11 CYP4F3 DCAF1 DDX3X
DDX46 DDX56 DENND1B DFFA DGKG DHRS3 DHTKD1 DHX34 DIAPH1 DIP2B DIPK1A DLGAP3 DNAH14 DNAJC1 DOCK3 DPEP3 DPP8 DPYSL2 DSCAM DTL DTNB DYM DYNC1H1 ECPAS EEF2
EFNA5 EIF2S1 EIF3A EIF3B EIF3D EIF3M EIF4E2 EIF4G1 EIF4G2 EIF4G3 EIF5AL1 ELOVL6 ENO1 EPC1 EPN2 EPS15L1 EREG ESRRA EXOC4 EXTL3 FAM120C FANCC FBXO34 FBXW11 FDPS
FGD6 FKBP4 FKRP FNBP4 FRYL FTH1 FTL G3BP1 GAPDH GAREM1 GART GCC2 GCLC GCN1 GFOD2 GLI2 GLIS3 GMCL1 GNB1 GNPDA1 GPAT3 GPD2 GPR108 GPS1 GRIN2B
GRK5 GSR GSTP1 HARS1 HEATR1 HECW1 HFE HMBOX1 HMGB1 HNRNPA2B1 HNRNPU HSP90AA1 HSP90AB1 HSP90B1 HSPA9 HSPH1 HUWE1 IDH1 IGF2BP1 IMMP2L INVS IP6K2 IPO5 IQGAP1 IRF2BP2
ITPR2 ITSN1 KATNBL1 KCTD1 KIAA1549 KIAA1671 KIDINS220 KIF18B KIF5B KMT2C KNTC1 KPNA4 KPNB1 KRT18 KRT8 KRT81 KTN1 LAMC1 LANCL1 LARP4B LCOR LDAH LDHA LIMD1 LIMS1
LMNB1 LOC112694756 LONP1 LPP LRIF1 LY6E LYN LYPLA1 MAGI3 MAML3 MAP1B MAP2K1 MAP2K4 MAP3K21 MAPKAP1 MAST4 MAVS MBD4 MBNL1 MCM7 MED12 MED13L MEGF9 MELK METTL15
MGST1 MIER1 MIS18BP1 MKI67 MLLT3 MLXIP MRC2 MTPN MYO5C MYO9A MYO9B MYOF NAA25 NASP NCALD NCAPD2 NCAPD3 NCOA3 NCOA6 NCOR2 NDUFA10 NDUFAF6 NEK7 NFATC3 NIN
NLK NLN NOL10 NOLC1 NOMO1 NOP56 NPEPPS NPM1 NPRL3 NQO1 NR2C2 NR3C1 NR5A2 NRCAM NRIP1 NRP1 NSD1 NSD3 NSMCE2 NT5C3A NT5DC1 NTS NUCKS1 NUP214 NUSAP1
PA2G4 PAFAH1B1 PALS1 PARD3 PAWR PBX1 PCDH9 PCLAF PDE4B PDE7A PDE7B PDIA6 PEAK1 PFDN2 PFKFB3 PFN1 PHGDH PIR PITPNC1 PLCH1 PLD3 PLEC PLEKHA1 PLSCR1 PLXND1
PMS1 POLK POLR2L PPP1R12A PPP6R3 PRAG1 PRDX1 PRKCA PRKDC PRPF19 PRPF38B PRR14L PRRC2B PRRC2C PRXL2A PSMA1 PSMB5 PTDSS1 PTMA PTPRG PTRH2 PUM2 PUM3 QSER1 RAB10
RAD18 RAD21 RAD51B RALY RBBP5 RBL1 RCC1 RHOBTB1 RICTOR RNASE12 RNF213 RNGTT ROCK1 ROCK2 RPL13A RPL18 RPL35 RPL7 RPLP0 RPLP1 RPS12 RPS17 RPS21 RPS3 RPS5
RPS6 RPS7 RSRC1 SACM1L SAPCD2 SCAF1 SCARB1 SCN9A SEC16A SERPINA2 SETX SH3PXD2A SIRT2 SLC19A1 SLC30A1 SLC38A1 SLC3A2 SLCO3A1 SLF1 SLX4IP SMAD3 SMARCC1 SMC3 SMC4 SMG6
SMIM44 SMYD3 SNRPB SNX9 SPATS2 SPC25 SPIDR SPTBN1 SRBD1 SRPK1 SRPK2 SRSF7 SSH1 SSH2 SSRP1 ST8SIA4 STAU2 STIL STK24 STK32B STRBP SUCLG2 SUMO2 SYNE1 SYNGR2
SYT1 TAB2 TAF1 TAF2 TAOK1 TAPBP TARS1 TBC1D5 TCERG1 TECPR1 TIMM50 TJP1 TMBIM6 TMCC1 TMEM106B TMEM156 TMEM167A TNFAIP8 TNRC6A TOMM40 TOP2A TPX2 TRIM28 TRIM56 TRPC4AP
TUBA1B TUBB TUBB4B TUBD1 TWIST2 TXNRD1 U2SURP UBA6 UBASH3B UBE2D1 UBE2D2 UBE2O UBE2R2 UBE3C UBR3 UCHL1 UGGT1 ULK1 UPP1 UQCC1 UQCRC1 USP22 USP34 USP42 UTP4
VCP VEZT VIM VKORC1L1 VPS13B VPS13D VPS53 VPS72 VRK2 WAC WDFY3 WDPCP WDR36 WDR62 XPO1 XYLB ZBTB11 ZC3H13 ZDHHC13 ZDHHC17 ZDHHC20 ZEB1 ZFR ZMYND8 ZNF45

Down-regulated or lower (499):
ZSWIM6, SLC35F3, SMG1, IRS2, DENND5A, CTBP2, SHANK2, RAB3GAP2, PON2, FOXK2, IQCK, MIB1, ZBTB20, TRA2A, YY1AP1, SQSTM1, CTTN, PAPPA, SMAD6, FAM222B, EHMT1, ST6GAL1, GPX2, EVI5, SLC38A2,
FUT8, DMXL2, GCNT3, PXMP2, DDX42, HOMER2, TACC2, MUC5AC, CEP95, DUSP16, CEBPZOS, ABL1, CEP85L, FCGBP, MAP7, PTGR1, BAZ2B, QTMAN, INPP4B, S100A6, CCDC92, PLD5, ANKRD27, PCNX4, PUS7,
ATP6V0A1, SAP130, SEC23IP, ARHGAP5, CCT4, PTPN12, ZNF638, EIF2AK2, DOCK5, S100A4, LPGAT1, ADCY8, BAIAP2L1, MYCBP2, SYNE2, EML4, TFPI, KDM6A, MSI2, N4BP2L2, DCAF10, SEC31A, BPTF, THRB, RPL8,
P3H4, THSD7A, AVL9, STAT3, KLHL20, DIS3L, SF3B2, BMP6, RPLP2, PDXDC1, NRG1, ATXN3, SAMD4A, ARHGAP12, RAPGEF1, P4HB, KLF13, GRAMD1A, TANK, KCMF1, MYO18A, SLC22A23, ABCC4, ARHGAP26, ZNF710,
FMN1, SPOP, METTL8, TFDP2, ETV4, PGK1, ATOSA, EEA1, DLGAP4, ANAPC16, SCD, RAP1B, SOX9, SINHCAF, NCKAP5, ZFAND6, VMP1, WSB1, CLMN, MACROD2, MUC5B, SEMA3C, SARAF, GOLGA4, G3BP2,
BICD1, TRAPPC9, MFSD6, PIP5K1A, TOM1L1, EVA1C, TMEM245, UGDH, LRMDA, CD151, SERPINE1, ANKRD36C, CACNA1D, RNF121, SH3KBP1, LYRM4, SLC35F5, PSMD5, PLIN4, ERMP1, PRICKLE2, PDE8A, TRA2B, PDE10A, RAPGEF2,
SMOC1, PABPC1, GPATCH8, UBE2Q2, USP6NL, RNF24, LRP11, BIRC6, PCED1B, KANK1, LBR, OGDH, CDK8, TNRC18, CD63, FASTKD1, BCAS1, ATP1B3, DCAKD, GATAD2B, PLS1, NFIA, NR4A1, RCOR1, PSMB7,
UNK, KHDC4, TCF12, RPL37, GPRC5A, ARHGEF3, PAN3, GOSR1, CATSPERB, CHPT1, RBM39, PCNX2, NUFIP2, EAPP, KYNU, DUSP4, EYA3, TNFSF15, PHC3, CALM2, IGFBP4, PDE4D, PITPNM2, FN1, WWOX,
MGLL, EZR, OXA1L, RASA2, ZFP36L2, TLE5, ECE1, RBBP8, VTI1A, ASH1L, AVEN, PRSS23, PSME4, UBAP1, AHNAK2, B4GALT1, FBXW7, HIF1A, OSBPL10, FBXL20, THSD4, FRMD3, WWP1, LARP1, RAPH1,
GPR75-ASB3, AGR2, KDM7A, BABAM2, GPCPD1, CNNM1, PKN2, PTPN4, TGFB1, PCBD2, KIF13B, GBE1, PTPRS, EEF2K, CERS6, PLCB1, PER2, SLC25A43, TSG101, OPHN1, CSTPP1, EPS8, CTSL, FAM168A, DIAPH2,
MKLN1, TLN1, GRAMD1B, HS2ST1, LRP10, PPP1R9A, LGSN, RRBP1, NUBPL, OGA, POTEF, PDIA5, SDC1, VDAC2, PTPN2, HDGFL3, ANKRD11, ICE2, TCF7L2, LRP12, UBE2H, PRIM2, SPATS2L, LDLR, PHIP,
CNST, MCPH1, KIF3B, PRTG, HADHA, EPAS1, NFE2L2, HP1BP3, RPS8, SLC35D2, ENSA, RPL15, SLC35B4, KLF5, FOSL1, KIAA0319L, N4BP1, STIM1, KLF6, TFCP2, BCL2L1, XIAP, COPZ1, TASP1, ETFA,
TPI1, KIFC3, GMDS, VPS13A, IST1, NDUFS4, ANKRD30A, DIS3L2, CMSS1, CSDE1, DNM1, FGFR1, APP, MITF, ACACB, CDC42SE2, EHBP1, PPP4R1, HGD, SOS1, STXBP5, ATXN2, KDM2A, SCMH1, GOLPH3,
SLC16A4, MEIS3, RTN4, TAC4, CAMSAP2, PDLIM5, ZKSCAN1, RFX2, PHACTR2, PTBP3, PICALM, PLA2G4A, ABL2, MYO1D, RPS11, ZFP64, SYAP1, SNX29, ANXA4, RCN1, EPB41, FAM107B, DSG2, FLVCR1, TMED10,
TM4SF20, LACTB2, MORF4L1, USP32, SREBF2, RAB11A, FOXP1, CRIM1, EPHA2, RBM4, STAT5B, RPS19, FGB, LIMCH1, FBXW4, PTPRM, DPH6, PSMD14, TANC2, ARID1B, SETBP1, ANKIB1, DHX29, CNTNAP3B, LRRFIP2,
PHF20, ZFYVE9, EGFR, USPL1, LGR4, CALCOCO2, MYO10, RBPMS, ERC2, GLG1, TTC28, CUX1, TAOK3, SUPT6H, GIGYF2, UBR5, STX8, CPT1A, ABCC3, ITGB1, TACC1, PDE1C, CNTN1, RPL28, ORC5,
VPS54, UPF3B, GLYR1, R3HDM2, CLIP1, WDR44, UVRAG, EPB41L1, PTK2, CDC42BPA, AREL1, DENND5B, SPRED2, MAP3K12, MBTD1, MTUS1, ATG13, PALLD, DDX6, KCNK5, NEMF, MYO1E, TUT7, SLC39A11, IFT54,
ST6GAL2, KLHL5, LETMD1, PAQR5, SDCCAG8, ACTN4, PLIN3, TP63, RHPN2, NFAT5, COX5A, CHSY1, ANXA2, ELL2, RBFOX3, SPG11, DHX37, SPPL2A, ERRFI1, C5, ITGB5, LAMB1, CLASP2, LATS2, KIF21A,
APPBP2, OSBPL9, LEPROT, KIF13A, CD55, EGLN1, TPM4, VCL, MTPAP, RPL21, HIP1, CASK, PRKAG1, TSPAN14, FAT1, SMAD2, AKT3, RPH3AL, VRK3, ITCH, OPA3, RSRP1, NKTR, TGFB2, TMBIM4,
GSPT1, TMC5, HSDL2, CBFA2T2, CRTAP, CLIP2, AGTPBP1, MUSK, RPRD2, CD44, MEF2A, VWA8, LUC7L, PDE3A, CRK, PPARG, TM4SF1, CLINT1, TRIP12, CP, PHYKPL, ARFGAP3, ATP6V1A, ITGAV
